Cefpodoxime
Homo sapiens, Enrichr library LINCS L1000 Chem Pert Consensus Sigs

Set type: genes differentially expressed after treatment with a drug or compound
Resource: https://maayanlab.cloud/sigcom-lincs/#/Download

Up-regulated or higher (246):
HMGN3, PATZ1, MSRB1, UFD1, ZNF589, CDC42EP3, ZNF580, NPTX2, STAP1, CNR1, SCGB1D2, SDC2, ST18, PRAME, SPAG5, CEACAM1, HOXC10, MAST4, EIF3E, POLR2I, RGCC, CDK14, UGT2B28, TGFBI, IPO13,
MAGEA6, RCN1, MAPK1, DEFA6, MAP2K6, DCP2, TPBG, PODXL, HSD11B2, KIF20A, ALDOB, GTF2I, FGFR3, SPATA20, SQLE, CAST, PEG10, BCAT1, PCCA, GATM, CRKL, EFHC1, MAP3K5, TWSG1, ARNT2,
BID, UQCR10, TPST2, PLP2, DGCR2, PURA, EPHX1, GRB7, CA12, CCL21, GNG11, SPRED2, FST, UTP14A, MID1, SLC38A4, LY75, ADD3, ARL4A, AQP3, PPT1, SEMA5A, BHMT, CRISP3, SCGB2A1,
CHST2, ZYX, GAD1, RBM34, NDNF, TENT5A, RAI14, FOXL2, PPP1R16B, MUC16, ROGDI, NME3, GSN, OGDHL, PLG, ZIC1, PHIP, TUBB2B, PCDHGA3, HSPA2, ACSL5, PTGDS, FXYD5, CCL17, NR2F1,
MAGEA1, CAPNS1, CNPY3, CTAG2, GALNT7, CHAC1, FAM13A, TP53I3, PRKCA, EDN3, DEFA5, NVL, TSC2, LIMCH1, EHD3, UQCRH, CLNS1A, RPS26, APBA2, ASRGL1, S100A10, BPHL, LEF1, TMT1A, SOX13,
COL21A1, SORL1, CBS, PHLDA2, QPCT, CHN2, PQBP1, ASPH, SERPINA6, TRAF5, KCTD12, C4BPA, AMMECR1, CLEC11A, NCALD, RRS1, DHRS11, MAGEA12, KCNN4, IGFBP2, VDR, EML4, FGFR2, RGS10, SELENBP1,
COX6B1, PIK3CA, NDUFB1, SPC25, FABP1, SNRPD2, POLG2, ACLY, DEGS1, WNT5A, CXCL12, PFDN5, EPN2, LDHB, CHL1, PCOLCE, CALB1, GPM6A, PLXNB2, CHN1, TOB1, EYA2, ENPP2, ROBO1, NASP,
STUB1, TNC, RUBCNL, SUV39H1, SLC25A1, NLGN4X, TFPI2, COL9A3, WT1, RBMS1, NPTX1, DOCK10, RPL36, NETO2, SLC3A1, SLC39A8, L1TD1, MICAL3, SLC25A13, SERPINE2, KLF4, MAGEA3, PRKCSH, SOSTDC1, CSRP2,
FZD10, TTC28, EIF3H, RFC2, TUBB2A, SGCE, TGFBR2, SIRAL2, PTDSS1, CCL2, EPS8, BICD1, PLK1, FOLR1, SHROOM2, ABCC3, CD200, NPDC1, PLS3, DCPH1, FOSB, SATB2, GYPC, ESR1, DDT,
EMX2, RPL14, SALL1, UQCRB, COL18A1, CAPN3, UPB1, ATP5MC2, THAP7, NES, COTL1, SNX13, DIAPH2, TUBB6, TMEM243, CRABP2, UGT2B4, PAICS, DPY19L1, SFXN3, SEMA3A

Down-regulated or lower (249):
CSF2RB, FUT8, AFF1, UAP1, IGFBP6, GRK5, HSD11B1, TMEM164, VTCN1, HCLS1, F2RL1, SLC35E3, CILP, CPB1, AKR1B10, TAP1, CRYAB, DAPK1, ATP9A, PROM1, SLC44A4, SERPINB5, IRF6, EPB41L4B, NR4A1,
MS4A6A, TNFAIP6, DSP, PIN1, MYBPC1, CSTA, MT1G, COQ2, SLCO4A1, BTG2, HSPA13, VCAM1, CLTB, NFAT5, SRC, STOM, TPD52, ACADVL, MAPT, GPX3, PRPF4, RTN1, G0S2, F2R, DBN1,
HSPA14, CKS2, CD163, PRKAR2B, SAT1, NHERF1, SH3BGR, SST, ACAT1, RBP1, FPGS, LMO4, PI3, MSMB, FBLN2, PHKA1, GPX2, KRT16, ABHD3, MAGED1, PTGIS, FADS2, CDS1, VWF, TRIB3,
HLA-DQA1, ADIPOQ, BEX1, ALDH2, ELAVL4, JAG1, PLAC8, MCUR1, CCN2, BAD, KLF2, STRN3, TAGLN, GCH1, FMO2, KLF7, AREG, GLRX2, REXO2, NPY, MFAP5, KRT19, MN1, KANK2, DENND3,
GATA6, PTPN13, MT1HL1, TAF15, GEM, SLC16A1, DSE, GSTZ1, SFRP4, SNRPB, PTGER3, NEBL, HBB, DIXDC1, AXL, NAT1, TBC1D9, PRSS3, CD9, ELOVL5, ADIPOR2, CYP11A1, DLC1, OLFML2B, PXDN,
PTPRN2, G3BP1, VPREB1, KLHL24, SPARCL1, ELK3, CHRDL1, RGS5, FBN2, MT2A, EFHD1, C1QA, C1S, LYZ, PLA2G2A, CTSK, PPM1A, NNMT, LGALS3BP, INHBA, CCL8, FGL2, PAFAH1B1, LTF, SUPV3L1,
SPOCK1, NSDHL, ISCA1, MBOAT7, NDEL1, ISG20, PSMD2, FABP4, KLF6, SNX7, FXYD3, MT1E, SELENOP, ANXA10, HTR2B, HNRNPA0, RAD23B, ISL1, APOC1, EGFL6, CD53, IFI27, ARPC5L, CYB5R2, ARHGAP32,
KDSR, GPX1, ST6GALNAC5, POSTN, CXCL13, NFE2L2, PLIN1, CXCL10, GPRC5A, FLRT3, IGHMBP2, ACKR3, LAPTM5, ANXA3, COMP, COL10A1, CORO1A, RGS2, RETSAT, PIK3R1, UCHL1, AGPAT5, NKX3-1, SIK1, DLST,
HMGB1, FCGR3B, C1QB, ASPN, IL2RB, DEPP1, RARRES2, SERPINB9, NPY1R, EFNB2, MT1H, ALDH1A1, KRT14, WDR7, RGS4, ABCA8, IL1RN, ADA, PLEK2, MT1X, SEC14L2, KRT6A, EIF5A, RSAD2, TNFSF10,
ME1, MT1M, IL33R, ALOX15B, ABCA1, NAMPT, MSRB2, AGPAT2, RPIA, SMURF2, CHST15, CCDC86, MT1F, TSC22D3, HSPA1A, RIN2, MAX, DCN, FN1, MEIS2, YME1L1, TIMP3, FZD4, THBS4
